# Huvec Tie2 Activating Antibody GSE77597 1

Organism: Homo sapiens
Source: Enrichr library RNAseq Automatic GEO Signatures Human
Set type: genes differentially expressed between conditions of a GEO RNA-seq study

Up-regulated or higher (250):
ABCC4, AC241377.1, ACAD11, ACKR4, ADAM12, ADAM19, ADAMTS18, ADAMTSL1, ADAT2, ADGRF5, AFF2, ALDH5A1, ALG1, ALS2CL, APCDD1, AQP1, AQP3, ARHGAP25, ARHGAP6, ARHGEF3, ASIC1, ATF7IP, ATIC, ATP2B4, ATP8A1,
BTK, C19orf44, C1QTNF3, C1QTNF6, C20orf144, C20orf96, C5orf63, CA12, CACHD1, CALCRL, CAPN5, CCM2L, CCNG2, CCNJ, CD200, CDCA8, CDH11, CEACAM1, CEP126, CERS6, CGNL1, CKAP2, CLMN, CLSTN3, COL27A1,
COL4A1, COLQ, CORO2B, CPM, CPNE5, CTD-2207O23.12, CYP1A1, DENND2A, DENND2B, DHH, DNAH10OS, DOCK10, DOK3, DRAXIN, DUSP4, EEFSEC, EFR3B, EIF3CL, ELMOD1, ENDOD1, EPHB1, F2RL2, FAM171B, FAS, FAT1,
FBLN1, FGD6, FGFR1, FLT1, FLVCR2, FN1, FZD2, GAPDHS, GDF3, GDPD5, GJA4, GJA5, GNA14, GOLGA6L9, GPR4, GRIK4, GSE1, GUSBP9, GYPC, H2BC18, HCN1, HIVEP3, HSFX2, HSPA12B, HVCN1,
HYAL2, IGF2BP3, IGFBP4, INKA2, INO80B-WBP1, ITPR1, JARID2, KANK3, KBTBD11-OT1, KIAA0586, KIAA1217, KIF20A, KLHL29, KLHL3, KLK6, LAMA5, LAPTM5, LDB2, LHX6, LIMS1, LIPG, LPXN, LRIG3, LRP5, LRRC32,
LY6G5B, LYN, MALL, MAML3, MAMLD1, MAN1C1, MAP2K6, MDM2, MGAT4A, MICAL2, MMP15, MMP16, MMRN2, MRC2, MRPS6, MTHFSD, MUC4, MXD3, MYO5B, NAV2, NCOR2, NECTIN1, NFAT5, NFIA, NHS,
NOTCH3, NOTCH4, NPAS2, NPR1, NRCAM, NREP, NUDT7, NUTM2A, OAF, OAS2, OLFM2, OLFML2A, PBX1, PCDH12, PCDH18, PHACTR4, PIK3C2B, PIK3CG, PIK3R3, PIMREG, PKNOX2, PLA2G4A, PLEKHA6, PLEKHG5, PLPPR1,
PLVAP, PLXNA4, PODXL, PPFIBP2, PROCR, PROX1, PSD3, PTGIS, PTGS1, PTPN13, PTPN7, PTPRK, PTPRN2, RAMP2, RAPGEF4, RAPGEF5, RASGRF2, RASSF10, RGS7BP, RIBC2, ROR1, RP11-152F13.13, RP11-295K3.1, RP11-903H12.5, RPL9P7,
SACK1D, SCUBE1, SCUBE3, SEC14L2, SEMA3F, SEPTIN9, SESN1, SH3PXD2A, SH3RF3, SHANK1, SHANK3, SHROOM2, SLC27A3, SLC2A3, SLC36A1, SLC6A6, SLCO2A1, SOX2, SPATA13, SPTB, SPTLC3, ST3GAL5, ST8SIA6, STAB1, STAT5A,
STK39, TANC2, TCEANC2, TEK, THEMIS2, THSD1, THY1, TMC7, TMEM273, TNFRSF19, TNIK, TNS1, TRERF1, TROAP, TSPAN11, TSPAN18, VCAN, VPS33B, VSIR, XRRA1, XXBAC-BPG32J3.22, XYLT1, ZCCHC24, ZNF423, ZNF528

Down-regulated or lower (250):
AC006449.1, AC006449.2, AC009133.23, AC010547.9, AC068533.7, AC093724.2, AC241585.1, ACSM3, ADCY9, ADSS2, AJUBA, AK5, AKAP12, AKT3, AL513523.1, AL513523.2, ALDH1A1, AMOTL2, ANGPT2, ANKRD1, ANXA1, APLN, ARHGAP18, ARHGEF10, ARHGEF28,
ARHGEF34P, ARPC4-TTLL3, ARSJ, ATF3, ATOH8, ATP11B, ATP6V1A, BCOR, BDNF, C2CD4B, C4B, CALHM4, CALHM5, CAPZA2, CARMIL1, CAV1, CAV2, CAVIN2, CCDC149, CCN1, CCN2, CCNL1, CD274, CD55, CDC14A,
CDC42BPA, CDC42EP1, CDR2, CGAS, CH17-296N19.1, CHML, CITED2, COL8A1, CREB5, CRIM1, CXCL1, CXCL8, CYREN, DACH1, DAPK3, DCAF12L1, DIO2, DIPK2A, DKK1, DNAJC6, DUSP1, DUSP8, DYNLRB1, EBF3, EGR1,
EHD3, ELAPOR2, EMC3-AS1, EPS8, ESM1, EXOC6, FAM91A1, FAT3, FBXO32, FERMT2, FGFRL1, FILIP1L, FMC1-LUC7L2, FNBP1, FOXC2, GAB1, GABARAPL1, GADD45B, GBP1, GBP4, GDF15, GDF7, GDI1, GRAMD1C, HBEGF,
HEG1, HERC1, HHIP, HID1, HIVEP1, HTR1B, ICA1, ICAM1, ID1, ID2, ID3, IL6, IPMK, IRS2, ISY1-RAB43, ITSN1, JUN, JUND, KCNRG, KGD4, LACTB, LRRC8C, MAFK, MAGI1, MAL2,
MAP4K1, MARCHF4, MBNL1, MCTP1, MEOX2, METRNL, MTMR10, MTSS2, MYADM, MYCBP2, MYO1E, MYO6, MZT2B, NAA50, NACAD, NFKB2, NFKBIA, NFKBIZ, NMT2, NNMT, NRG1, NTN4, NUAK1, OCLN, OGFRL1,
OPTN, OR2C3, PALMD, PCDH10, PCGF5, PDE4B, PDE7B, PDGFA, PDGFB, PDLIM5, PFKP, PHACTR2, PIM3, PLAC8, PLCB1, PLK3, PNMA2, PNPLA2, POU2F2, PPP1R9A, PRPSAP1, PRR36, PRSS23, PTPN18, PTX3,
PVR, RAB35, RAB3IP, RALGPS2, RARB, RASSF2, RELB, RGCC, RGS4, RHOB, RNF41, RP1-179N16.3, RP11-347C12.1, RP11-447L10.1, RP11-756P10.3, RP11-80H18.3, RP11-949J7.8, RP4-635E18.9, RPIA, RRAS2, RUNX1, SAMD4A, SAT1, SCARF2, SCN5A,
SEC14L1, SEMA6D, SENP3-EIF4A1, SERPINE1, SGK1, SIX1, SLBP, SLC22A23, SLC25A29, SLC25A32, SLC7A7, SMIM11, SNAI1, SNAPC1, SPIRE1, SPRY1, SRF, SRPK2, ST3GAL6, STK17A, TACSTD2, TANC1, TBC1D15, TBX1, TCEA3,
TCF4, THBD, THUMPD1, TM4SF18, TMED7-TICAM2, TMEFF1, TMEM140, TMEM170B, TMTC1, TNFRSF12A, TNFSF18, TNFSF4, TPD52, TRIM16, TXNRD1, UACA, UAP1, UBALD1, UBE2J1, USP12, WASF3, WBP2, YPEL2, YPEL3, ZFP36

Study: GSE77597
